BF-24-JN36_10uM
Homo sapiens, Harmonizome dataset NIBR DRUG-seq U2OS MoA Box Gene Expression Profiles

Dose=10uM, 6-[(3~{R})-3-oxidanylpyrrolidin-1-yl]-5-pyrimidin-5-yl-~{N}-[4-(trifluoromethyloxy)phenyl]pyridine-3-carboxamide, Allosteric ABL1 inhibitor targeting ABL1, ABL2 (Novartis, 89907349)

Link: https://pubchem.ncbi.nlm.nih.gov/compound/89907349
Set type: drug perturbation
Association: gene-drug perturbation associations by differential expression of gene following drug perturbation
Measurement: gene expression by RNA-seq

Increased expression (9):
- CCT7 (chaperonin containing TCP1 subunit 7)
- NONO (non-POU domain containing octamer binding)
- NT5DC2 (5'-nucleotidase domain containing 2)
- CISD1 (CDGSH iron sulfur domain 1)
- EMP3 (epithelial membrane protein 3 (MAM blood group))
- DAD1 (defender against cell death 1)
- PLAC8 (placenta associated 8)
- DHRS2 (dehydrogenase/reductase 2)
- RNASEK (ribonuclease K)

Decreased expression (2):
MAGED1, CRYAB
